# argyrin A GSE8565 mcf7:52

Organism: Homo sapiens
Source: Enrichr library MCF7 Perturbations from GEO
Set type: genes differentially expressed in MCF7 cells after a perturbation
Resource: http://www.ncbi.nlm.nih.gov/geo/

Up-regulated or higher (276):
DSP, CANX, CD24, CSTB, H2AC6, GABARAPL2, ATF4, S100A10, YPEL5, GNAS, HACD3, TBCA, CEBPB, C14orf119, NUPR1, DYNC1I2, HLA-C, NEU1, CDH1, RPL29, SLC25A3, DBI, BLVRA, CLDN3, TCEAL1,
CD55, SOX4, PHGDH, ISOC1, TBC1D9, HIF1A, MT-ND6, NOP10, FZD6, HSPA1A, CD63, HMOX1, DHX40, SMIM26, TUBA1A, TOB1, TACSTD2, PTTG1IP, RAP1B, LTA4H, POLR1D, CDIPT, ARCN1, EEF2, EIF4A2,
RHOC, MB, GID8, NFKBIA, ADAR, HSPA1B, SNX3, LGALS1, EIF1, ESRP1, ATRAID, EIF4B, TMBIM6, RPL36A, TXNIP, HNRNPA0, NCOA3, INSIG1, GPI, GPR160, SQLE, CBX1, CCNG1, PHF13, SERPINA3,
PPP1CC, ATP5MC2, H2BC12, CLIC3, SAT1, APPBP2, ASNS, LAPTM4A, NDRG1, IARS1, CA2, AKR1C3, NMD3, RPL12, MYO5C, MGST1, NEAT1, COX7A2, TOMM20, S100P, ID3, ID2, RPL15, RNASEK, CAPNS1,
ASS1, MT-ATP6, TM9SF2, IFI27, TCEAL3, RPL34, MYC, HNRNPA1P10, NACA, C12orf57, SNHG29, CCNI, MAGED1, MORF4L1, PLEKHF2, MSMO1, KLHDC2, PPM1D, SCD, PDIA6, PPIC, PPIB, TMED10, P4HB, BNIP3L,
SSR2, IFITM2, MT-ND4, OSTC, LGALS3, YWHAZ, RSL24D1, SNHG8, COX6C, SLC38A2, SNHG32, FAM162A, EXOC1, TRMT112, MRPS21, FTL, RAB6C, TCEAL4, MIR1244-3, MIF, CETN2, CDKN1B, FAM220A, MT-CO1, EPB41L4A-AS1,
ARLN, ISG15, SPCS2P4, DDIT4, LTAP1, ERP29, XPOT, GAS5, COX7A2L, TMEM205, EIF3H, METRNL, EIF3E, GABARAP, ATP6V1F, ARMCX6, KDELR2, PLK2, SDCBP, RPL35A, VAT1, PGK1, SEPHS2, PFDN5, SLC25A6,
RPS9, DAD1, GNG5, GARS1, EIF3L, MARCKSL1, HMGN4, NOP53, H2BC21, CERS2, SFN, MT-ND3, CD9, SH3BGRL, IDH1, RPLP0P6, IER2, APEX1, RACK1, RPL23, IRF2BPL, PNRC1, ZNF217, HSPB1, BTG1,
NCOA4, SERINC1, RAB25, IFITM3, PCBP1, MT-ND2, ALDOA, METTL23, KYNU, KDM5B, TPBG, H2BC5, CLIC1, H2BC12L, BNIP3, NONO, HDAC1, GSTM3, ECH1, S100A11, RPL17, DARS1, SH3YL1, AKR1C1, FDFT1,
RPS11, KLF10, CAMLG, B2M, RPS14P3, H2AC19, SLC39A6, TRIM37, SSR4, PCK2, TSPAN13, HILPDA, PSAP, SF3B6, RPL13A, NDUFA1, RAB1A, FBP1, PRKAR1A, NAP1L1, IDI1, ZFAS1, AP3S1, NOA1, RTN3,
RABAC1, TAF7, SET, MT-CO2, SCRN1, EEIG2, RPL13AP6, ID1, TMEM258, IER3, DCAF6, IFITM1, ACTR10, GATA3, CREG1, HMCN1, NPC2, PRDX5, ITM2B, BASP1, RPL26, SULF2, TMEM14C, ENO2, AGR3,
AMIGO2

Down-regulated or lower (324):
NAA50, PHB1, GTF3C6, PSMB6, UFD1, SNRNP25, EIF3K, RRM1, FKBP4, HNRNPA3, SAPCD2, RAB5IF, ATP5MK, SAC3D1, RPL21, EIF5, PGAM1, MRPL3, MEA1, PSMB4, RPL41, FTH1, CCT2, LSM5, HMGN1,
EIF4G2, FTH1P5, HSPA8, OAZ1, HSPD1, GTF3A, TUBB6, PSMA7, MCM7, ERH, PSMC3, EEF1A2, LAPTM4B, HSD17B10, KRT8, BZW1, CDC123, HSP90AA1, CCND1, G6PD, FABP5, CHCHD1, SBDS, SLC19A2, NDUFA12,
DYNLL1, TRMT5, HRAS, TRIP13, POLE3, SLC25A5, BCAS2, DYNC2I2, TUFM, PCNA, MRPL1, MTCH2, RPS24, SIAH2, EBNA1BP2, UBA1, CCT5, TOMM40, EIF1AX, CDC20, TFF1, NOP58, RPS5, SNRPD3, TUBB4B,
ZNG1A, POLR2E, RPSA, TRIR, GHITM, GLRX2, HTATSF1, UBE2S, EEF1A1, PEBP1, NDUFB9, BOLA3, ARPC1B, RPL7L1, RUVBL2, NOC3L, TXNL4A, TUBB, ADI1, CD81, SNRPB, STRA13, POP7, NPY1R, UQCRQ,
RPS26, TOMM6, THOC7, NUCLEOLIN, DUT, NEDD8, PSMA1, GGCT, DDX39A, NOL7, TAX1BP3, MDH2, CCT7, MRPL27, EMG1, HSPE1, TFRC, PSMC5, PABPC3, EID1, ATP5PB, MRPL51, ANP32B, TMSB10, IMP4,
KPNB1, PTP4A2, NHP2, SSRP1, C1QBP, ATP5ME, CEP15, KARS1, TRIM28, HMGN2, SRM, UBL5, KPNA2, MOCS2, SUMO2, HMGB1, ATP5MC3, NICOL1, CDK2AP1, FAU, UNG, SMG1P5, LYAR, AP2S1, GCSHP5,
RPL37A, NPM1, HENMT1, EIF2B1, SHLD2, PRMT5, CACYBP, MRPL15, RPL4, HMGN3, NDUFAF4, UBA2, MRPS30, IRAK1, TRIP6, ARPC3, COPS9, YBX1, POLR2G, ETFA, TUBA1C, PSMD2, ATP5F1E, CHCHD2, DKC1,
NDUFB2, ANXA2P2, CYC1, JTB, BANF1, NDUFAB1, DCXR, UBE2N, CDC37, RAN, POLR2L, SERF2, ABCE1, RPL36, PSMD6, VBP1, PA2G4, DHX15, TMA7, RHOD, MRPL36, KRT18, SSBP1, YWHAQ, NDUFV2,
PKM, RPS25, RPL30, AREG, S100A16, CFL1, EIF5B, CCT3, FBL, ATIC, MYBL2, SEH1L, XRCC6, MRFAP1, RPF2, LOC729680, GMNN, SLC25A39, RPS3A, PTP4A1, H2AZ1, PCLAF, MYL12B, BRI3BP, UQCRFS1,
ODC1, SLC26A2, PSME3, STARD7, RPS13, TUBA1B, ZWINT, H4C3, RPL27, TOMM5, BRIP1, CSK, DBF4, TPD52L1, CYCS, PSME2, UBE2M, COX5A, EIF4A1, PSMB1, EIF6, PRMT6, NAXE, EIF3B, PSMC6,
PFDN4, SOD1, PSMA6, EEF1B2, GINS1, SLC3A2, RRM2, SNRPG, TUBB3, ECHS1, PKIB, STARD10, PARK7, CTSD, RBM28, SNRPF, TUBG1, PTMAP5, TALDO1, TYMS, LAMTOR1, CHCHD3, ZNG1F, TIMM10, PRELID1,
HNRNPAB, UBE2NL, SLC7A5, SNRPE, TMSB4X, RARS1, HNRNPA2B1, CISD1, CDK4, CCT8, PSMA4, RPL6, NUP37, DCTPP1, SNRPA1, MEST, RPLP1, HSP90AB1, RPL5, MICU2, CHAC2, SNRPD1, IPO4, RPL26L1, DHX9,
POMP, STUB1, SRSF1, MAD2L1, PTMA, SLC25A32, NME1, NOLC1, IFRD2, RPL39, RPS17, HNRNPH1, RPS21, PPIA, NDUFS6, MRPL11, MRPL42, PRSS23, SRSF2, DPM1, NOP56, DDX21, ACTB, SLIRP

Study: GSE8565
